# HIV encephalitis C0276548 human GSE3489 sample 2

Organism: Homo sapiens
Source: Enrichr library Disease Perturbations from GEO
Set type: genes differentially expressed in disease samples or models against controls
Resource: http://www.ncbi.nlm.nih.gov/geo/

Up-regulated or higher (351):
FTL SHOC2 PAX6 RPL28 HAX1 EEF1G RHEB PGD BLCAP GABRB1 RPL13 RPL18 ABLIM1 SLIT2 MAL ADAR SCN1B HSPB1 HSPA2 SUN2 CADM1 SASH1 SUMO2 CSTB PMP22
ID3 CLDN5 IFI6 RPL5 CAMTA1 SOD1 AHNAK LMO3 BSG SATB1 UQCRB TBCB ATP5ME MAOB RBM3 RPS17 DDX39B LAPTM4A MT1H TRAPPC8 NUMA1 EIF3CL ACTG1 JADE2 BPTF
TMEM47 NPIPB3 SCRN1 NCDN HTRA1 TSPO FHL1 TRIM28 GSTO1 MEG3 ATP5PO RAB31 VAPA PHGDH COX7A2L SDC3 FXYD1 ADGRL1 SDC4 CKB SV2A ALDH2 ATP9A RAPGEF5 IFIT3
CAMK2G RPS14 IFITM1 SPTAN1 EZR SF3B2 CRYAB PSAP BNIP3L RPLP2 RPL30 MXI1 GSTM1 CSRP1 RPS4Y1 RPS9 SORBS3 MT1M CBX7 ALDH6A1 PEA15 RPS28 GFAP IST1 CDC42EP4
PFN1 NDUFAF3 PRDX1 ISG15 RPL19 PICALM TUBA1A AQP1 WBP2 PTTG1IP PIP5K1C HMGN3 IFITM3 PTK2B NDUFA1 PCBP2 ZC3HAV1 IFI27 B2M DCTN2 GBF1 SPCS2P4 MT3 EPHX1 NUCLEOLIN
PALM MYL6B ACTA2 COX5B NDUFS5 SPAG7 CLUH RPS3 MYO10 NEFH RPS20 GTF2IP1 KIAA0513 NDUFB8 PSMC5 RAB6B CORO2B USP7 L1CAM TPD52L2 LZTS3 RPL32 NDUFAB1 STOM DAAM2
TOMM7 PRCP KCTD2 TAPBP ARPC2 IRF9 CCNI SNRNP200 ADIRF RPL13A DNAJB2 ARNT2 EGR3 BIN1 RERE IGHG4 PTP4A2 DDX3Y FKBP2 MIF PTGDS RPL7 BUD31 PTPRK CYB5R3
RPL23A TMCC1 AHCYL1 FADS2 SNPH MT1F IGFBP4 LOC100507620 HERC2P9 CYAT1 SRSF4 GPM6B PSMB1 NAP1L4 MT1G RPL37A OTUD4 VIM GPR37 JUND RPL41 TSC22D4 RPLP0 RPS6 GPRC5B
SLC7A5 RPS21 PBXIP1 SNURF ACTN1 BTBD3 TMSB4X ADIPOR2 TCF25 LOC613037 LDHB TUBA4A DBI HLA-C YWHAB SYNE1 FAM107A HOPX LY6E APOD MAGED2 MAST3 CLDND1 ITGA7 RPL11
RPL24 ADD3 TUBB CHKA PLPP3 FOXO3 REEP5 MAP1A SLC1A3 CDK2AP2 RIDA NFKBIA HLA-F RAPGEF2 MRPL23 RPL18AP3 SRP14 IFIT1 MLLT11 MYCBP2 UPF1 CD63 BGN MCF2L ATP6V1F
SLC4A7 IGFBP7 PPIB FAM171A1 ELOB BSCL2 KBTBD11 NACA PTN TYRO3 ARFGAP2 LGALS3BP COX7A1 RPS24 RPL3 SNORA21 TAGLN B3GNT1 RPS11 GANAB OGFR SERPING1 PYGB SLC30A1 TPP1
DYNLL1 KCNJ4 PNPLA6 STAT1 IFI44L RPL35 RPL34 CTDSP2 CLASP1 FTH1 CD99 RPS16 SEPTIN9 USP33 CHST1 IGKC UQCRQ APOE SERPINE2 SFXN3 RPS19 ATP6V0A1 NR1D1 ID2B APC2
PDHB GRIA2 SELENBP1 TXNIP RPS15 SPOP SIPA1L1 PRNP SEPTIN2 MT1A WIPF2 RHOA MAP1LC3B TRIM2 RPL8 TUBA1B BCAP31 MT1E DBN1 SLC1A2 ITPKB RPL27A RAMP1 NDUFB1 IPCEF1
GJA1 DEXI MFAP3L CPE SNTA1 CTTN COX8A C4A HLA-A PRKAR1B MX1 EPB41L1 LYPLA2 ATP1A2 ALDOC UPF3A NBPF9 PLAAT4 UBB MYRF CIRBP MLF2 BST2 AGT ST13
TSPAN5

Down-regulated or lower (249):
ACO2, ACTB, ADCY6, AGAP1, ALDOA, AMPH, ANP32A, AP2M1, AP2S1, APP, ARF5, ATP1A3, ATP1B1, ATP2A2, ATP5F1A, ATP6AP1, ATP6V0C, ATP6V0E2, ATP6V1A, ATP6V1E1, BASP1, BCL2L2, BHLHE40, BTG2, CA11,
CACNG3, CALM1, CALM2, CALM3, CAMKK2, CAP2, CARS1, CCDC57, CCK, CD200, CD81, CDIPT, CDK11A, CDK14, CDKN1A, CFL1, CHGB, CHI3L1, CLSTN1, CLU, COPG2IT1, COPS6, COX6A1P2, COX7A2, CPNE6,
CRYM, CSPG5, CTBP1, CTIF, DCLK1, DCTN1, DDN, DDTL, DENND2B, DNAJA1, DNAJB1, DYNC1H1, EEF1A1, EEF2, EID1, ELOC, ENC1, ENO2, ENSA, EPS15, ERH, ETF1, F3, FOS, FOSL2,
FOXG1, FSCN1, FTO, G3BP2, GABBR1, GABBR2, GABRA5, GABRD, GABRG2, GAD1, GADD45B, GALNS, GAP43, GAPDH, GDI1, GLRB, GLUL, GNAS, GNB1, GOT1, GPI, GPM6A, GRINA, GRM4, HBA1,
HBB, HINT1, HLA-DRB3, HMGN2, HNRNPK, HPCA, HPCAL1, HSP90AA1, HSP90AB1, HSPA1B, HSPA8, HSPD1, HYOU1, IFITM2, ITPK1, KIF5C, KLF9, KLHDC3, KRT17, LANCL1, LDHA, LMTK2, LOC642817, MAG, MAP1B,
MAPK11, MAPK8IP1, MAPRE3, MARCKSL1, MAZ, MBP, MDH1, MORF4L2, MT1X, NCALD, NEFL, NELL2, NISCH, NNAT, NPY, NREP, NRGN, NRXN2, NSF, NUAK1, OLFM1, OTUB1, PAFAH1B1, PCLO, PDE2A,
PEBP1, PFN2, PGAM1, PGK1, PI4KAP2, PICK1, PINK1, PKM, PLD3, PLK3, PLP1, PPL, PPP2R1A, PREPL, PRKACB, PRKAR1A, PSD, PTPA, PTPRN, RAP1GAP2, RGS16, RIMBP2, RIMS3, RND1, RNF44,
RPL10, RPL15, RPL17, RPL31, RPL9, RPS18, RPS23, RPS27, RPS29, RPS3A, RPSA2, RTL8C, RTN1, RTN4, RUNDC3A, S100A1, S100A8, SARS1, SAT1, SCAMP5, SCG2, SELENOW, SERPINF1, SERPINI1, SFN,
SGSM2, SKP1, SLC17A7, SLC2A3, SLC30A3, SLC8A2, SMARCA2, SNCG, SPARCL1, SPP1, SREBF2, STAT4, STMN1, STX1A, STXBP1, SYN1, SYNGR1, SYNGR3, SYP, SYT1, SYT5, TAF15, TAGLN2, THY1, TLE5,
TRIM16, TSPAN7, TSPOAP1, TSPYL4, TUBB2A, TUBB2B, TUBB3, TUBB4B, UBC, UBE2M, UCHL1, VAMP2, VDAC2, VDAC3, VEGFA, VSNL1, WARS1, WNT6, YWHAH, YWHAZ, ZFP36, ZFP36L2, ZFYVE9, ZNF91

Study: GSE3489
